Organism: Homo sapiens
Source: ChEA3 benchmark signatures
Content: genes that go down after a single transcription factor is knocked out, knocked down or overexpressed (GEO study)

Genes (205):
ELOVL4, UNC93A, TP53INP2, GBE1, GNAQ, SAMD4A, EIF4B, CA5B, AUTS2, PDE3A, HES6, RBP2, APOC3, CYP3A7, UBE2E2, MGAT4A, CD3D, EEF1A2, IGFBP2, BCKDK, KLHDC8B, ZNF358, MIR92B, RAB3IL1, TRIM32,
RPL37A, UAP1L1, NPW, SERPINC1, SOWAHA, RFTN2, PLCXD1, TFF1, DEPTOR, NOTCH3, ESPN, LINC00938, DAB2, NAPG, GNPNAT1, BROX, HMGCS2, RASL11B, UBR1, CFHR1, ARB2A, SNTA1, MCUR1, RABL3, MTURN,
AGXT, BTG2, TTYH3, SCHIP1, NREP, SULT1C4, SLC9D1, DDAH1, FLNC, AKR1B10, SCARNA16, TMPRSS6, RHOB, BCAT1, ZDHHC19, CTNND2, DMTN, SLC45A3, AP1M2, PINK1, RNY4, NCF2, HSPB8, SERINC2, EEA1,
C6, PLG, LOX, RCAN3, HBEGF, TUBB4A, LEAP2, AQP10, PDZD8, RNU6ATAC, FZD5, PPP1R15A, DNAJC3, ACTR1B, AKR1B15, SMYD3, OTC, TIMP4, SNORA27, DYNLT5, PNMA3, SUN2, GTPBP6, DLK1, EPO,
SLC13A5, LDHB, HMGCL, TXN2, MATN3, LEFTY1, NIPSNAP1, TNFRSF10D, KLHL24, PPP1R3C, PLEKHG3, H4C3, TUBB2B, IL11, SPAG4, LRRC31, SLC38A3, RBP1, F12, GSTA1, HSPA6, SLC29A4, RNA18S5, DANCR, WSB2,
SERPINA5, C8B, DDIT3, RTN4R, SLC7A11, RFLNB, S100A9, ODC1, ITIH1, RPL7, NT5DC2, AHR, ASNS, AS3MT, RN7SK, MAPKAP1, ARFGEF2, FMO5, ERP27, ANXA6, FAM171A1, SLC47A1, NPPB, SLC17A2, SERPINF1,
CLN8, ARG1, SEMA6C, PRNP, CDC42EP5, TMT1A, SBNO1, ANGPTL2, CLTRN, PHGDH, AGPS, UGT2B4, HOGA1, RHOC, EFHD1, SESN3, IRS2, RAB40B, PLEKHG6, OSBP2, CFHR2, PHYH, ZNF395, GPAM, DSCR4,
SDC2, SNORA12, ARG2, TFF2, SLC22A9, FNDC4, SLC25A23, UBR3, SERPINE2, SARDH, PNCK, MTSS1, PTPRH, PPIA, SLC6A8, HACD1, BEX1, SLC7A10, GSTA4, UPK1A, GABRB1, DUSP8, TTC39C, TRIP11, HOMER3,
TXNDC12, FBLN7, HAL, DENND2C, HPGD

Experiment: IRF1 OE HUMAN GSE26817 CREEDSID GENE 2502 DOWN
